Gene list: Almonertinib (hydrochloride)_HT-29
Species: Homo sapiens
Database: Harmonizome dataset Tahoe Therapeutics Tahoe 100M Perturbation Atlas
Description: Almonertinib (hydrochloride) perturbation in HT-29 cell line (Tahoe Therapeutics)
Set type: drug perturbation
Association: gene-drug perturbation associations by differential expression of gene following drug perturbation
Measurement: gene expression by RNA-seq

Increased expression (100):
- FTL (ferritin light chain)
- RPL35A (ribosomal protein L35a)
- RPS12 (ribosomal protein S12)
- RPS19 (ribosomal protein S19)
- RPS3 (ribosomal protein S3)
- B2M (beta-2-microglobulin)
- NDRG1 (N-myc downstream regulated 1)
- POTEF (POTE ankyrin domain family member F)
- GPRC5A (G protein-coupled receptor class C group 5 member A)
- RPS8 (ribosomal protein S8)
- RPL23 (ribosomal protein L23)
- RPL18 (ribosomal protein L18)
- RPL26 (ribosomal protein L26)
- ERRFI1 (ERBB receptor feedback inhibitor 1)
- AREG (amphiregulin)
- VMP1 (vacuole membrane protein 1)
- RPS17 (ribosomal protein S17)
- RPL21 (ribosomal protein L21)
- RPL37A (ribosomal protein L37a)
- CLDN4 (claudin 4)
- RPS21 (ribosomal protein S21)
- TNFRSF21 (TNF receptor superfamily member 21)
- RPL36 (ribosomal protein L36)
- VIM (vimentin)
- AKAP12 (A-kinase anchoring protein 12)
- RPL9 (ribosomal protein L9)
- RPLP2 (ribosomal protein lateral stalk subunit P2)
- NCEH1 (neutral cholesterol ester hydrolase 1)
- RPL12 (ribosomal protein L12)
- MT2A (metallothionein 2A)
- RPL11 (ribosomal protein L11)
- RPL31 (ribosomal protein L31)
- TPT1 (tumor protein, translationally-controlled 1)
- VCL (vinculin)
- HLA-A (major histocompatibility complex, class I, A)
- RPS2 (ribosomal protein S2)
- RPL37 (ribosomal protein L37)
- S100P (S100 calcium binding protein P)
- IGF2 (insulin like growth factor 2)
- LMO7 (LIM domain 7)
- PDE4D (phosphodiesterase 4D)
- HNRNPH1 (heterogeneous nuclear ribonucleoprotein H1)
- RPL36A (ribosomal protein L36a)
- RPS27 (ribosomal protein S27)
- ATP5F1E (ATP synthase F1 subunit epsilon)
- KLF6 (KLF transcription factor 6)
- FOSB (FosB proto-oncogene, AP-1 transcription factor subunit)
- WEE1 (WEE1 G2 checkpoint kinase)
- CTNNB1 (catenin beta 1)
- KDELR1 (KDEL endoplasmic reticulum protein retention receptor 1)
- RPL17-C18orf32 (RPL17-C18orf32 readthrough)
- GCNT3 (glucosaminyl (N-acetyl) transferase 3, mucin type)
- ZC3HAV1 (zinc finger CCCH-type containing, antiviral 1)
- PPIG (peptidylprolyl isomerase G)
- DSCAM (DS cell adhesion molecule)
- SERPINE1 (serpin family E member 1)
- RPL13A (ribosomal protein L13a)
- RPS14 (ribosomal protein S14)
- SEC61G (SEC61 translocon subunit gamma)
- IGFBP3 (insulin like growth factor binding protein 3)
- GPX4 (glutathione peroxidase 4)
- UGCG (UDP-glucose ceramide glucosyltransferase)
- NAP1L1 (nucleosome assembly protein 1 like 1)
- ZSWIM6 (zinc finger SWIM-type containing 6)
- FN1 (fibronectin 1)
- TOP2A (DNA topoisomerase II alpha)
- RPS7 (ribosomal protein S7)
- PSMA7 (proteasome 20S subunit alpha 7)
- SRRM1 (serine and arginine repetitive matrix 1)
- ITGA2 (integrin subunit alpha 2)
- RPS10 (ribosomal protein S10)
- RPL27A (ribosomal protein L27a)
- ARL6IP1 (ARL6 interacting reticulophagy regulator 1)
- ADARB1 (adenosine deaminase RNA specific B1)
- RPS13 (ribosomal protein S13)
- WSB1 (WD repeat and SOCS box containing 1)
- SLC38A2 (solute carrier family 38 member 2)
- LIMA1 (LIM domain and actin binding 1)
- EIF1 (eukaryotic translation initiation factor 1)
- DCBLD2 (discoidin, CUB and LCCL domain containing 2)
- IRS2 (insulin receptor substrate 2)
- UQCRB (ubiquinol-cytochrome c reductase binding protein)
- YTHDC1 (YTH N6-methyladenosine RNA binding protein C1)
- RPS25 (ribosomal protein S25)
- OCIAD2 (OCIA domain containing 2)
- TRA2A (transformer 2 alpha homolog)
- RPL30 (ribosomal protein L30)
- RPS4X (ribosomal protein S4 X-linked)
- TUFT1 (tuftelin 1)
- TRIB1 (tribbles pseudokinase 1)
- TOMM7 (translocase of outer mitochondrial membrane 7)
- SON (SON DNA and RNA binding protein)
- LAMB3 (laminin subunit beta 3)
- NDUFB9 (NADH:ubiquinone oxidoreductase subunit B9)
- NEDD4L (NEDD4 like E3 ubiquitin protein ligase)
- PLK2 (polo like kinase 2)
- GBE1 (1,4-alpha-glucan branching enzyme 1)
- BNIP3L (BCL2 interacting protein 3 like)
- NFAT5 (nuclear factor of activated T cells 5)
- PRRC2C (proline rich coiled-coil 2C)

Decreased expression (100):
AHNAK, GAPDH, SLC12A2, PTMA, SAMD12, PABPC1, GMDS, KRT8, CD55, HSP90B1, MYH14, KRT18, ST3GAL1, ANXA2, FRY, CD2AP, LAMA4, PTK2, S100A10, RAD21, EZR, SCD, DIAPH2, LYZ, GFPT1,
KRT20, PARP4, RRBP1, NAALADL2, SNTB1, CYP3A5, AGAP1, ITPKC, FNDC3B, TMEM123, LOC102724023, MMP7, ACACA, PDIA3, ATP1B1, SLC45A4, DGKH, ZMYND8, SLC7A1, CCSER1, EIF3H, ACTG1, TM4SF4, LDHA, EIF4G3,
HDLBP, ITGA6, EPS8, YWHAZ, PGK1, BAIAP2L1, KRT19, PAN3, ABLIM1, WASF2, KMT2C, TBL1XR1, LMNA, LRRFIP1, TRAPPC9, IQGAP1, PKP4, ARHGAP32, TM9SF3, DEK, MAML3, ASAP2, PATJ, EXT1, ACTN4,
NECTIN2, B4GALT5, SERPINA1, BPTF, NF1, STAU1, SEC31A, ABCC3, S100A6, SULT2B1, HMGB1, BBX, SULF2, ST14, MTMR10, ETV6, LRBA, SDC4, DSPP, USP54, JUN, SDCBP, SLC7A11, PKM, SMAD3
